Organism: Homo sapiens
Source: Enrichr library Sciplex Drug Perturbation Signatures 2025
Set type: genes differentially expressed after treatment with a drug or compound
Resource: https://jaspar.elixir.no/

Up-regulated or higher (499):
ATP5F1B, DDX1, SHKBP1, SNF8, LOC112694756, VAV2, UTP20, RMND1, PLEC, TFF1, BASP1, PROCR, GTF2A1, NUMB, FBXL18, LARP1, FLNA, RPS6KC1, TNPO3, CNTRL, YWHAZ, NFE2L1, KIF18A, PTPN12, LSG1,
DIAPH3, NCAPD2, TXNRD1, HYCC1, ARHGAP5, ZFAND6, ATM, PTBP1, ATP1B1, SLC4A7, PRKAA1, GPRIN3, ROCK2, PRPF40A, NDUFAF6, ATP2B1, PPIB, DDB2, PTMS, RPS14, SPAG1, BRCA1, CYP24A1, TMX2, STXBP5,
MZT2B, ARHGAP35, WDR89, SMAD3, IL1R1, DDX23, UGDH, TFAP2A, VIM, COTL1, AGFG1, DIAPH1, ORC6, DENND5B, APRT, PHLPP2, KRT8, NOVA1, FRMD3, SHTN1, DYNLRB1, SERTAD2, SH3GLB1, RPS29, NRIP1,
POLR2L, EIF5B, YWHAB, GATAD2B, LGR4, RPL37A, BLTP2, ARFGAP3, GPX2, IGF2R, SNRPD2, GNA12, GCN1, JMJD1C, ECD, S100A6, EHD2, USP7, S100A11, NDUFS1, ZFYVE27, LARGE1, ANKRD17, EIF2B3, GEN1,
YWHAE, PCDHB16, FAN1, PACS1, ANO10, PAFAH1B3, CTSD, CYP20A1, TRAPPC9, ITGB3BP, RABL6, DDAH1, DEF8, HEXA, BRWD1, BCL2L1, TIMM50, AKR1C1, ATAD5, XPO4, CORO7-PAM16, CUEDC1, HARS1, TUBA1B, MICAL3,
TOP3A, RAB34, TMPRSS4, CEP89, ZNF496, S100A10, BCL6, ERLIN2, FHIT, GMPS, SYNE2, SNRPA, CDC16, ALDH3A1, FTL, SETD2, USP33, DDX27, AP4E1, MGST1, PRKDC, WBP11, NME4, MTRFR, SLC25A17,
TANK, CALD1, NAT8, KPNB1, ACTN4, SPTBN1, CCNB1, TKT, PSMC4, UBP1, RPL27, HECTD1, STAG2, CD151, HMGA1, PLP2, NUP155, CUL3, DMXL1, EPHX1, HNRNPA1, GSTP1, TLK2, SH3RF1, KMT2E,
SEPHS1, PDE6D, SLC35F6, PIGU, KIF15, DSPP, TUBD1, CCT3, NRCAM, EPRS1, WDPCP, PCM1, BARD1, MYO9A, SAMD4B, PTPRJ, HEATR1, MIS18BP1, KIF22, SMAP1, TMEM120B, PSMD14, CIZ1, AOPEP, FBXW11,
CPEB2, POTEF, TP63, STRBP, GRAMD1A, NUCB1, CLOCK, PALLD, TMEM245, SEC16A, SMG1, USP34, KCMF1, PMEPA1, RPS8, TRMT2B, ASAP2, PILRB, LCOR, PFKFB3, SBF2, CHCHD3, HNRNPD, GNAS, SLC22A23,
EIF3I, GTF3C5, LRRC20, HNRNPU, CCT4, VPS35L, ETNK1, AP1G1, KPNA3, LPP, ANXA5, HDAC4, RAB27B, EIF4G3, CLSPN, PDE4B, RBM17, FXYD5, MRPL30, INVS, MLLT3, RPN1, PRCC, HEATR5B, FUBP3,
PLSCR1, USP9X, RPS18, CUL5, EHBP1, PTAR1, HUWE1, DCTN4, KDM2A, TRAK1, HDAC8, TMED3, GULP1, RNF169, MSRB3, PTOV1, RBM10, RPS23, TMEM117, MFF, WWP1, RACK1, CST3, FAM234A, HERC1,
SSH2, ANXA1, CENPP, RAP1GDS1, SYPL1, TAF2, HSP90AA1, SMCR8, TENT4B, TRIM37, TRIML2, KRT7, ARHGAP21, UBE2V2, MPDU1, SUCO, IDE, KHSRP, AQR, MRPS34, MAP2K2, PCNX2, LRIG1, BMPR2, DSTN,
SERPINE1, KDM4B, CCDC91, MXD3, SLC29A1, NKAIN3, METAP1D, DOCK4, TENT5A, GRIN2B, VIRMA, ENTPD7, NUP153, NEMF, GPRC5A, KATNBL1, IRAK1BP1, SETD5, ATRN, KPNA6, DST, COX4I1, CEP350, SCD, CAPN1,
RPL37, TMEM123, LY6E, USP32, AKR1B10, PJA2, HMGB1, CD44, MYH9, RPL23A, ACLY, GPBP1L1, GNB1, ABCC2, PTPRK, ARHGEF12, KANK1, LATS1, TSTD2, PFN1, ACTR2, DCTN2, SIL1, RDX, CCDC14,
NEDD9, EREG, CALR, EHBP1L1, H2AZ2, COL5A2, DHCR7, TFPI, RPL31, DLG5, RBL1, DYNC1LI2, GAPDH, MRTO4, KRT18, SEC61B, FASTKD4, PCCA, LCLAT1, XRCC6, RBMS1, SEMA3C, PSD3, SLC6A6, ABHD17C,
NUP98, FANCC, WNK1, SOCS5, GCLM, EIF3D, SH3KBP1, PDE3A, S100A4, H1-10, NFIA, ADAM10, MAD1L1, RPL10A, ARL13B, UBE2E3, ZNF282, IPO9, RALY, LPIN1, ABL1, TBC1D5, GPAT3, NT5C2, LYST,
CYB5B, DMXL2, IGSF11, TPI1, PLS1, CLU, RNGTT, FAT1, PPM1G, UBE2R2, KAT6A, TIMM44, RPTOR, RHOBTB3, TM4SF20, TMEM33, JUP, UBLCP1, CLINT1, FEZ2, BRAF, CPNE1, DICER1, NR5A2, PAFAH1B1,
S100PBP, TMEM97, CHCHD2, NBEAL1, DHRS7B, MARCKSL1, RBM47, GNA11, DIS3L, CREBBP, HM13, CRADD, PPIG, PRRC2C, DMWD, ITFG2, NOP56, YES1, NFIB, UBB, MVP, AKR1C3, STX8, ARHGAP18, EGFR,
MRPS11, CAPN2, MSH2, ECT2, NQO1, WDFY3, RAB22A, RLF, ACACA, DTNB, PFKP, LMNA, RPL7, NAA25, PSMB7, ZC3H3, UBL4A, ANKRD27, OST4, NR3C1, ALG3, CAVIN1, RABGAP1L, NAT9, HSPA4,
EVI5, ATG5, PDLIM5, PLIN4, LBR, KNL1, FASN, SIK3, HIF1A, HSPH1, USP37, ALDH1A1, MAP3K8, PRXL2A, HSPBP1, NOM1, MAPKAP1, MAP2K5, AP3B1, CDK8, EEF1B2, FBL, DENND1A, TUBB

Down-regulated or lower (499):
ARHGEF28 MAP2K7 NECTIN2 SPG11 KANSL1 DNAH14 EPAS1 SLC35F3 MTF2 MAPK9 PEX14 WWOX MED27 CDK13 MTCL1 TMC5 TACC2 NSMCE2 METTL16 RPL8 DAPK2 ALDH18A1 ZMYM1 GRAMD1B FKBP3
ERBIN MUC5B BOD1L1 PDE4D LIN28B SUCLG2 N4BP2L2 ECE1 DIP2A FBXW4 TGOLN2 TBCA BNIP2 WNT7B DOCK10 LIN52 TMOD3 ATXN2 MBTD1 TLK1 FILIP1 CTBP2 EXT1 ASH1L PHF21A
CFLAR REPS1 RPL23 ARHGAP12 PARD3B MAML3 SYAP1 LIMCH1 ARF4 MYLK MLPH ZSWIM6 SMIM14 SYNRG PAN3 MYO10 RHPN2 HKDC1 KLHL5 GALM NPAS2 GMDS RAB6A THRAP3 HERC4
PPP2R5E JARID2 MLXIP RFX7 UBR5 PM20D1 SH3PXD2B HSPD1 EML4 LMCD1 TET3 RPLP1 KPNA1 RPS21 MACF1 CAP1 SYNE1 ASAP1 ATXN3 KRT81 PTPN2 GSE1 ITCH PPP1R12B FOXN2
AFF4 CSGALNACT1 ARID4B GPATCH8 MGLL MGAT5 MIER1 COLGALT1 EEF1D ZKSCAN1 MLEC SSBP3 IGF2BP3 SSR1 XIAP AKAP13 CPLX2 MACROD2 UCK2 ZNF292 SERINC5 AGAP1 MTA3 NBAS CUX1
UBN2 NLK CNKSR2 DIS3L2 CEACAM6 TRIO PTK2 TTC28 ERP29 PLAUR MARK3 ARHGAP26 RPL15 RASSF3 PIK3C2B CABLES1 USP47 PITPNC1 PIK3C2A LSM14A SH3PXD2A GNPDA1 YARS1 EP300 PDIA4
ATE1 CERS6 GABRB3 ST7L BRD3 P3H4 LMAN1 UBAP1 TBC1D15 SH3D19 B3GNT3 TTLL10 KYNU PTGR1 SEC23A RASA2 RPL18 CEP20 IGF1R MARK4 TAOK1 MED15 RALGAPA1 PCMTD1 CKAP4
MEIS2 PCED1B SLCO3A1 VMP1 WDFY1 SERPINA2 HILPDA RRBP1 CLPX GOLGB1 IARS2 BABAM2 STAU2 CHD6 ARFGEF1 CYRIB MYO15B MYOF FBXO34 HADHA EFCAB14 EPS8 ZXDC HSPA9 UBE2G1
ERC2 PATJ CHD1 ACAD10 ABCC3 MINK1 HGSNAT RICTOR RHOBTB1 BAIAP2L1 SREBF2 NBEA RPL7A ADGRG6 ANXA4 CNOT7 PRKD1 EPB41 CHD1L ZNF652 BICC1 ZRANB2 TRIM28 NUP107 RAP1B
COG5 SLC23A1 H3-3B BMPR1B KLF13 ANK3 PKP4 GRID1 ARHGEF3 FANCA SEPTIN7 DOCK1 PITRM1 AXL GOLPH3 ASPH DHX29 SHANK2 SEC31A CDK6 EPHA2 GFPT1 RPS2 SCFD2 MON2
GPD2 KIAA1549 SELENOF ARL4C ARMC9 RBFOX3 CPEB4 ZNF407 BTBD9 TASOR2 HSP90B1 FAM107B CSTPP1 ABLIM1 CALU BIRC6 QRICH1 GLIS3 ZZEF1 WWC1 SCLT1 ZNF281 NRG1 TBC1D8 CHRNA5
SPRED1 THSD7A CP GCLC AUTS2 DOCK6 THOC2 DEPDC1B RERE TRPM7 IGFBP4 SLC25A43 NFATC2IP ELL2 MYO18A PRKCA L2HGDH IQGAP1 PABPC1 DAND5 SUPT16H CACNA2D1 CTNNA1 KAT6B EVA1C
SMAD2 KIF13A MYCBP2 MTUS1 LIPH SLTM SIDT1 ACBD3 CA12 ANKRD11 CRK SLC38A2 AHSA1 CDYL RAD51B ARL8B CAPRIN1 MYO19 FBXL20 CDC42SE2 BSG MAP3K5 ALDH3B1 DENND11 WWTR1
ACTN1 HDLBP LHFPL2 ATP6V0A1 ABTB2 MED13L CSRP1 DYRK1A STAT3 METAP2 EFNA5 RBM28 PICALM FCHSD2 ATP9B ATP9A MAGI3 IREB2 LRRFIP1 RABEP1 FBXL17 TFCP2 MBD5 UBR1 R3HDM1
RANBP17 UBE2H RPS6 RPL28 DCBLD2 ZCCHC7 PCDH9 PRKAG2 ATRX MFSD11 ANAPC16 GABPB1 MAVS PRRC2B SLC35F5 FUT8 PPP1CA ZFYVE16 E2F3 TBC1D4 GARRE1 HACD2 GPCPD1 RORA KIDINS220
TTC3 CCDC138 MPZL1 CSNK1A1 TNS3 CDC50A FOXA2 TEAD1 TPCN1 PROC FBXO33 SS18L1 DNM2 GCC2 NFAT5 FTH1 RPL13A DOCK5 SMARCC1 PMS1 ESYT2 SQSTM1 CACNA1D PDE8A HNRNPC
NRP1 ADNP MUC5AC TBCK RABGAP1 RPS9 TESC SIPA1L3 TNRC6B SLC22A3 CDKL5 RBM39 RNF149 SPECC1 SFTPA2 PHC3 PLA2G4A WDR20 BLTP3B KCNT2 GLG1 ALCAM NTRK3 LUC7L3 SEL1L3
RIN2 STK24 PLPP1 FGD6 CNTN1 SELENOI SLC12A2 RPS11 MED14 HIPK2 HNRNPF WWC2 PTBP3 ZNF507 RNF145 FOXK1 OPA3 FOXP1 FOCAD ERCC1 MYADM SLC35D2 LUC7L LYPLA1 CNKSR3
PTPRM MDN1 EPS15 SFXN5 RPS17 PHGDH HIP1 SVIL BDP1 SLC36A4 LPGAT1 FNDC3B MPRIP PDE8B KIF18B NABP2 GDNF NAP1L4 TOP6BL TNRC18 PAPPA FGA TANGO6 CCND1 SPIDR
TMEM135 TTC27 ZBTB20 SPATS2 ATXN1 CLDN2 PUM2 FLNB GPHN SSR2 PPP6R3 CRLF3 CCNYL1 HECTD4 NDUFAF2 CYSTM1 POGZ ITGAV CRTC3 USP14 PPP4R3B ATOSA AKAP10 TTC17

Gene set: A549 INO-1001 100NM 24H
